GSE138001_0_v_3_rorb_mouse
Mus musculus (genes given as human orthologs), Harmonizome dataset RummaGEO Gene Perturbation Signatures

p7 ctl rnaseq one copy gfp knocked rorb locus collected l4 s1 heterozygous mice vs p30 ko rnaseq two copies gfp knocked rorb locus create full collected l4 s1 homozygous mice (RummaGEO, )

Study: GSE138001
Link: https://rummageo.com/term-search?q=GSE138001
Set type: gene perturbation
Association: gene-gene perturbation associations by differential expression of genes across RNA-seq samples from NCBI GEO
Measurement: gene expression by RNA-seq

Decreased expression (1131):
AADAT, ABCA4, ABCG2, ABHD17C, ABHD5, ABLIM1, ABTB2, ABTB3, ACACA, ACAT1, ACKR1, ACOT9, ACVR1, ADAM10, ADAMTS10, ADAMTS20, ADAMTS8, ADAMTSL1, ADAMTSL3, ADCY1, ADCY7, ADCY8, ADD3, ADGRA2, ADGRA3,
ADGRB3, ADGRG1, ADGRG2, ADGRV1, ADH5, ADRA2A, AEN, AFAP1, AFF2, AFF3, AFG2B, AGAP1, AGBL5, AGO1, AGO4, AGRN, AHNAK2, AIF1, AIM2, AKAP7, AKAP9, AKT3, ALDH1L2, ALDH9A1, ALG10,
ALG9, AMER1, AMIGO2, ANAPC1, ANAPC5, ANKFY1, ANKRD12, ANO5, ANXA3, APAF1, APBA1, APBB2, APC, ARAF, ARG2, ARHGAP12, ARHGAP29, ARHGDIB, ARHGEF26, ARHGEF28, ARHGEF7, ARID1B, ARL4A, ARL4C, ARL8A,
ARMC10, ARMCX4, ARPC5, ARRDC4, AS3MT, ASCL1, ASH2L, ASS1, ASXL3, ATAD5, ATAT1, ATP11B, ATP2C1, ATP6V0D2, ATP6V1G1, AVPR1A, B3GALT1, B3GLCT, B3GNT5, B4GALT2, BACH2, BANP, BARX2, BASP1, BBIP1,
BCL11A, BCL6, BCL6B, BCL7C, BCLAF3, BDH1, BEAN1, BEX4, BHLHE22, BIVM, BKGD, BMAL1, BMP2K, BRD2, BRD3, BRD9, BROX, BTG1, BZW2, C12orf75, C1orf198, C1QTNF2, C1QTNF6, C2CD2, C3orf70,
C8orf34, CABLES2, CACHD1, CACNA1D, CACNA1H, CACNA2D2, CACNG4, CACNG5, CALB2, CALN1, CALU, CAMSAP3, CAPN2, CAPRIN1, CARMIL1, CARMIL3, CASP2, CASP3, CASP7, CASP9, CAV1, CBLN1, CCBE1, CCDC112, CCDC138,
CCDC18, CCDC71L, CCDC88A, CCN3, CD200, CD24, CD44, CD63, CD83, CDC25A, CDC42BPG, CDH13, CDH2, CDH24, CDH4, CDH8, CDK5RAP2, CDK6, CDKL2, CDKL3, CDO1, CDON, CELF6, CELSR3, CEP112,
CEP135, CEP15, CEP170, CERCAM, CERS2, CETN3, CFAP20DC, CFL2, CFLAR, CGREF1, CHKB, CHL1, CHMP4C, CHST11, CIB2, CIDEA, CKS1B, CLASP2, CLCN4, CLDN23, CLMN, CLMP, CNIH3, CNTN1, CNTN3,
CNTN5, CNTN6, CNTNAP3, CNTNAP5, COL23A1, COL4A3, COL4A4, COL6A3, COL8A1, COL9A3, CORIN, CORO1C, CPAP, CPNE2, CPT1A, CPXM1, CRACD, CREB3L1, CRHR1, CRLF1, CRMP1, CRTC3, CTR9, CTSW, CTTNBP2NL,
CUX1, CWH43, CXADR, CXXC4, CYP20A1, CYP51A1, CYP7B1, CYRIA, CYTH3, D2HGDH, DAAM1, DAB2, DACH2, DBNDD1, DCBLD2, DCC, DCDC2, DCHS1, DCHS2, DCLK2, DCX, DDAH2, DDIAS, DDX11, DDX39A,
DHRS13, DHRS7C, DHX29, DHX57, DHX9, DICER1, DIP2A, DIS3L, DLC1, DLG5, DNAAF9, DNAH2, DNAH8, DNER, DNM2, DNMT3A, DOC2A, DOC2B, DOCK11, DOCK2, DOCK5, DOCK7, DOCK9, DOK4, DOK5,
DONSON, DPYSL3, DPYSL5, DRAM2, DRAXIN, DRD1, DRD3, DSTN, DTX4, DUSP11, DZIP1, ECH1, ECI2, EDA, EDEM1, EDNRA, EEF1E1, EEF2K, EEIG2, EFCAB3, EFNB3, EHBP1L1, EID1, EIF4G2, ELAVL3,
ELOVL2, ELOVL5, EMID1, EMILIN2, EML1, EML6, ENTREP1, EPB41, EPHA3, EPHA8, EPHB2, EPRS1, EPS8, ERC1, ERLIN1, ERLIN2, EVL, FABP5, FADS1, FADS2, FADS3, FAM124A, FAM131C, FAM163A, FAM241A,
FAM32A, FANCD2, FAR2, FARP1, FAT3, FAT4, FBN1, FBN2, FBXO30, FCHSD2, FER1L6, FERMT2, FEZF2, FGD1, FGD3, FGD4, FGF10, FGF11, FGF18, FGL2, FHL1, FKBP1B, FLNA, FMNL2, FMNL3,
FN1, FNBP1L, FNIP2, FOXN3, FRAS1, FREM2, FRMD3, FRMD4A, FRMD4B, FRMPD1, FSTL1, FSTL5, FUS, FXYD6, FYN, FZD4, FZD8, GAB2, GALNT2, GAP43, GARNL3, GATM, GDF11, GJA3, GJD2,
GJD3, GKAP1, GLIPR2, GLOD5, GLRA2, GNA13, GNAI3, GNAL, GNB4, GNG10, GNG2, GNG4, GNG7, GPAM, GPATCH2L, GPC1, GPC5, GPCPD1, GPD2, GPM6B, GPR12, GPR161, GPR21, GPR6, GPR85,
GPRIN2, GPRIN3, GPX8, GRB14, GREM1, GRIK1, GRIN2D, GRIP1, GRM3, GRP, GRPEL2, GSS, GTF2IRD1, GYG1, H2AC25, H3-3A, H3-3B, HAS2, HASPIN, HBEGF, HCN4, HCRTR2, HDAC2, HES6, HEXD,
HFM1, HIF1A, HIF3A, HIP1, HIVEP3, HM13, HMGB3, HMGCLL1, HMGCS1, HMGN2, HMMR, HNRNPA1, HNRNPA2B1, HNRNPAB, HS3ST1, HS3ST4, HS3ST5, HS6ST1, HSD11B1, HSPG2, HTR7, HYCC1, IDH1, IDI1, IFI27L2,
IFNGR2, IGF2BP1, IGSF10, IGSF3, IKZF2, IKZF4, INSYN2B, IPCEF1, IPMK, IQGAP1, IRAK1BP1, IREB2, ISOC1, ITGB4, ITPK1, ITPR3, ITPRIPL1, ITSN1, JARID2, JAZF1, JPT2, KAT6A, KCNG1, KCNH8, KCNK10,
KCNK2, KCNMB2, KCNQ4, KCNRG, KCTD4, KCTD5, KDM1B, KDM2B, KDM6B, KHDRBS1, KIAA0930, KIAA1328, KIAA1671, KIF21B, KIF26B, KIF2A, KIF3B, KIF5A, KIRREL3, KIT, KLF11, KLF6, KLF7, KLF8, KLHL23,
KLHL4, KLK8, KMT5B, KMT5C, KNOP1, KPNA4, KRT1, L1CAM, L3MBTL3, L3MBTL4, LAMA3, LAMA4, LAMB1, LAMP1, LANCL3, LBH, LCP1, LDLRAD4, LDOC1, LEFTY2, LHFPL1, LHFPL2, LHFPL3, LIG3, LIMD1,
LIN7C, LIX1L, LMNB1, LPAR2, LPL, LRP12, LRP5, LRRC3, LRRC75B, LSAMP, LSM11, LSM6, LUZP2, LYPD1, MACF1, MACROH2A2, MAGEH1, MAGEL2, MAML2, MAN1A1, MAOA, MAP1B, MAP3K20, MAP4, MAP4K4,
MAP6, MAPK15, MAPK3, MAPRE1, MAPT, MARCHF4, MARCHF8, MARCHF9, MARCKS, MARCKSL1, MATCAP1, MATN4, MB21D2, MBOAT1, MC5R, MCC, MCM6, MCU, MDGA1, MED12, MEIOSIN, MEX3A, MEX3D, MFN1, MICAL1,
MICALL1, MICALL2, MINAR1, MIP, MKRN3, MLLT11, MMD2, MMP11, MORC4, MOXD1, MPPED1, MPZL1, MRGPRE, MSANTD1, MSH3, MSRA, MTCL2, MTHFD2, MTSS1, MTSS2, MTURN, MTUS1, MYC, MYCL, MYLIP,
MYMK, MYO16, MYO18B, MYO5B, MYRFL, N4BP2, NALF1, NANS, NASP, NAV1, NAV2, NBDY, NCAM1, NDN, NDRG1, NDST1, NECAB1, NECAB2, NECTIN3, NEGR1, NEK6, NELL1, NEO1, NEURL1B, NEXMIF,
NFE2L3, NHSL1, NIBAN1, NIM1K, NKAIN1, NKAIN3, NKAPD1, NKD1, NKD2, NLGN1, NLGN3, NLN, NNAT, NNMT, NOL4L, NONO, NOS1, NR2F1, NRAS, NRBP2, NREP, NRIP1, NSDHL, NSG1, NSMCE1,
NT5DC2, NTNG2, NTSR1, NUAK2, NUP35, NUTF2, NWD2, NXPH2, NYAP1, OBSCN, OPRM1, ORAI2, OSBPL11, OSTN, OTOGL, OXCT1, P2RX2, P3H3, PABPC1, PACS2, PAFAH2, PAK2, PAK6, PALS2, PANX1,
PAQR8, PARD3B, PARD6G, PARP6, PARPBP, PCDH11X, PCDH19, PCDHA3, PCDHA6, PCDHA7, PCDHA9, PCDHGC3, PCDHGC4, PCGF2, PCNX1, PCSK6, PDE5A, PDE9A, PDHA1, PDZD2, PELI1, PELI2, PFKFB1, PFKP, PHACTR3,
PHF14, PHF6, PHKA1, PHLDB1, PHLDB2, PIEZO1, PIK3C2B, PIK3CG, PIK3R1, PITPNC1, PKIA, PKMYT1, PKP4, PLA2G4D, PLA2G4E, PLB1, PLCXD2, PLD2, PLIN2, PLOD1, PLP2, PLPP2, PLPPR1, PLPPR3, PLSCR3,
PLTP, PLXDC2, PLXNA1, PLXNA3, PLXNA4, PLXNB1, PLXND1, POP4, POSTN, POU3F1, PPAT, PPM1M, PPP1R14C, PPP1R18, PPP4R1, PRDM8, PREP, PRKAR2A, PRKAR2B, PRKCD, PRKCG, PRKCH, PRKRA, PRKX, PROKR2,
PRPF40A, PRR18, PRR36, PRSS35, PRTN3, PRUNE1, PSD2, PSMC3IP, PTGDR, PTGER2, PTGER3, PTMA, PTPN2, PTPRA, PTPRF, PTPRO, PTPRR, PTS, PUM3, PWWP3B, PXDC1, PXDN, PYROXD2, RAB10, RAB31,
RAB33B, RAB3B, RAB3D, RAC3, RAE1, RAF1, RAG1, RALA, RALGAPA2, RARA, RASA4, RASGRP2, RASL10A, RAVER2, RB1, RBM15B, RBM3, RBMS1, RCN3, RDH13, RECK, REEP1, RETREG1, REV1, REV3L,
RFX3, RGS12, RGS13, RGS3, RHOBTB1, RHOU, RIMKLA, RIMKLB, RLBP1, RNASE4, RNASEL, RNF125, RNF141, RNF152, RNF2, ROBO2, RORB, RPL15, RPRM, RPS20, RPS3A, RPS6KA2, RPS6KA6, RRAS2, RRM2,
RRP1B, RTEL1, RTKN2, RTL9, RTN4, RUNDC3B, RXFP1, RYR3, S100A10, SALL2, SAMD11, SAMD14, SAMHD1, SANBR, SARM1, SATB1, SATB2, SBF2, SCAPER, SCCPDH, SCG3, SCML2, SCN3A, SCN3B, SCN9A,
SCNN1A, SDC1, SDC3, SEC11C, SEMA4G, SEMA6A, SEMA6D, SEMA7A, SEPTIN2, SEPTIN3, SERPINE2, SETBP1, SETDB1, SEZ6, SFPQ, SFSWAP, SFXN1, SFXN2, SGK1, SGK3, SH2B2, SH3BGRL, SH3BP2, SH3BP4, SH3BP5,
SH3D19, SH3GLB1, SH3KBP1, SH3PXD2B, SH3RF3, SH3YL1, SHD, SHISA6, SHROOM2, SHTN1, SIMC1, SKA2, SLA, SLAIN1, SLC10A4, SLC12A4, SLC18A1, SLC18A2, SLC1A4, SLC22A3, SLC25A30, SLC26A6, SLC29A3, SLC29A4, SLC31A1,
SLC35F1, SLC35F4, SLC39A6, SLC40A1, SLC41A3, SLC49A4, SLC4A5, SLC4A7, SLC6A11, SLC6A15, SLC6A6, SLC6A7, SLC75A1, SLC7A1, SLCO3A1, SLCO5A1, SLTM, SMAD2, SMAP1, SMARCA1, SMARCE1, SMC4, SMIM17, SMIM30, SMPD3,
SMTN, SMTNL2, SMYD4, SNAP29, SNCAIP, SNX10, SNX16, SNX7, SORCS1, SORCS2, SOSTDC1, SOWAHC, SOX11, SOX12, SOX4, SPAG17, SPATA1, SPATA13, SPATA16, SPMIP8, SPOCK3, SPON1, SPTLC2, SPTSSA, SQLE,
SRGAP1, SRGAP2, SRSF3, SSBP2, SSPN, SSR3, ST3GAL1, ST3GAL4, ST8SIA2, ST8SIA4, STAC, STARD5, STARD7, STARD9, STK32B, STK38, STMN2, STON1, STX7, STXBP2, SUCLG2, SULF2, SUSD5, SVBP, SVIL,
SYBU, SYCE2, SYN3, SYNDIG1L, SYNM, SYPL2, SYT4, TACR3, TAFA1, TAFA2, TAOK3, TBC1D16, TBC1D5, TCF7L2, TCFL5, TCIRG1, TDRD1, TDRD3, TDRD6, TEAD4, TEC, TEKT2, TENM1, TENM3, TERT,
TES, TET1, TEX15, TG, TGFA, TGFB1I1, TGFBR1, TGM3, THAP12, THBS1, THBS2, THBS3, THSD7A, TIAM1, TKT, TLE3, TM7SF2, TMEFF1, TMEM102, TMEM117, TMEM131, TMEM132E, TMEM150C, TMEM158, TMEM200C,
TMEM229A, TMEM229B, TMEM65, TMOD3, TMPRSS7, TMTC4, TNC, TNFRSF19, TNFSF12, TOP2B, TOP6BL, TRAF6, TRAIP, TRAPPC5, TRIM13, TRIM16, TRIM24, TRIM35, TRIM62, TRIM67, TRIOBP, TRMT9B, TRPA1, TRPC4, TRPC5,
TRPM4, TRPV6, TSPAN14, TSPAN6, TTC27, TTC28, TTC6, TTC9, TTN, TUB, TUBA1A, TUBB2A, TUBB3, TUG1, TULP4, TUNAR, TXNDC17, TXNIP, TXNRD3, TYR, UBA1, UBAP2, UBE4A, ULK2, UNC13C,
USH2A, USP22, USP29, USP43, USP6NL, UVSSA, VANGL2, VASH1, VASH2, VASP, VAV2, VCAN, VENTX, VIPR2, VPS36, VWC2L, WDR13, WHRN, WIZ, WNK4, WTAP, XKR6, XPR1, XRN2, YBX1,
YDJC, ZBTB18, ZBTB20, ZBTB34, ZBTB6, ZCCHC14, ZFP28, ZFP41, ZFP57, ZFP90, ZFTA, ZKSCAN2, ZMYND12, ZNF221, ZNF250, ZNF282, ZNF319, ZNF326, ZNF354C, ZNF362, ZNF436, ZNF462, ZNF512B, ZNF518B, ZNF532,
ZNF583, ZNF618, ZNF704, ZNF711, ZNF786, ZNRF2
